Gene set: CPC006 WSUDLCL2 6H-BRD-K71726959-122.55
Species: Homo sapiens
Database: Enrichr library LINCS L1000 Chem Pert
Set type: genes differentially expressed after treatment with a drug or compound
Resource: https://clue.io/

Up-regulated or higher (86):
- AKAP8L (A-kinase anchoring protein 8 like)
- QPCTL (glutaminyl-peptide cyclotransferase like)
- MAPKBP1 (mitogen-activated protein kinase binding protein 1)
- LAMA5 (laminin subunit alpha 5)
- DPT (dermatopontin)
- IDUA (alpha-L-iduronidase)
- GP9 (glycoprotein IX platelet)
- DYRK2 (dual specificity tyrosine phosphorylation regulated kinase 2)
- FAM234B (family with sequence similarity 234 member B)
- PTPRJ (protein tyrosine phosphatase receptor type J)
- TEAD3 (TEA domain transcription factor 3)
- POU3F2 (POU class 3 homeobox 2)
- KIF22 (kinesin family member 22)
- P2RY14 (purinergic receptor P2Y14)
- MEAK7 (MTOR associated protein MEAK7)
- GGCX (gamma-glutamyl carboxylase)
- CD84 (CD84 molecule)
- MTCL1 (microtubule crosslinking factor 1)
- NEU2 (neuraminidase 2)
- DLG3 (discs large MAGUK scaffold protein 3)
- P2RY2 (purinergic receptor P2Y2)
- PVR (PVR cell adhesion molecule)
- ITGB3 (integrin subunit beta 3)
- ALDH6A1 (aldehyde dehydrogenase 6 family member A1)
- ABR (ABR activator of RhoGEF and GTPase)
- ACOX1 (acyl-CoA oxidase 1)
- ATP6V0E1 (ATPase H+ transporting V0 subunit e1)
- PRNP (prion protein (Kanno blood group))
- HLA-DQB1 (major histocompatibility complex, class II, DQ beta 1)
- ADSL (adenylosuccinate lyase)
- PSG1 (pregnancy specific beta-1-glycoprotein 1)
- IGHM (immunoglobulin heavy constant mu)
- OGFRL1 (opioid growth factor receptor like 1)
- SPICE1 (spindle and centriole associated protein 1)
- CYP2E1 (cytochrome P450 family 2 subfamily E member 1)
- RTN3 (reticulon 3)
- L1CAM (L1 cell adhesion molecule)
- FAM53B (family with sequence similarity 53 member B)
- ERLIN1 (ER lipid raft associated 1)
- IMPDH1 (inosine monophosphate dehydrogenase 1)
- KRIT1 (KRIT1 ankyrin repeat containing)
- PTPN6 (protein tyrosine phosphatase non-receptor type 6)
- ENOSF1 (enolase superfamily member 1)
- KRT5 (keratin 5)
- ARHGAP28 (Rho GTPase activating protein 28)
- ZNF132 (zinc finger protein 132)
- MAP3K7 (mitogen-activated protein kinase kinase kinase 7)
- PTPRF (protein tyrosine phosphatase receptor type F)
- IDH3A (isocitrate dehydrogenase (NAD(+)) 3 catalytic subunit alpha)
- PSMD14 (proteasome 26S subunit, non-ATPase 14)
- ATP6V0A1 (ATPase H+ transporting V0 subunit a1)
- ATRX (ATRX chromatin remodeler)
- SEC23A (SEC23 homolog A, COPII component)
- JMJD7 (jumonji domain containing 7)
- ALDH3A2 (aldehyde dehydrogenase 3 family member A2)
- AKTIP (AKT interacting protein)
- NAXD (NAD(P)HX dehydratase)
- INO80B (INO80 complex subunit B)
- TCF3 (transcription factor 3)
- DNMT1 (DNA methyltransferase 1)
- MFSD1 (major facilitator superfamily domain containing 1)
- BTBD7 (BTB domain containing 7)
- BCL10 (BCL10 immune signaling adaptor)
- QPCT (glutaminyl-peptide cyclotransferase)
- CALCRL (calcitonin receptor like receptor)
- NR2E3 (nuclear receptor subfamily 2 group E member 3)
- DNAJB12 (DnaJ heat shock protein family (Hsp40) member B12)
- DDX31 (DEAD-box helicase 31)
- NRXN2 (neurexin 2)
- DICER1 (dicer 1, ribonuclease III)
- SEC63 (SEC63 protein translocation regulator)
- OPRD1 (opioid receptor delta 1)
- ANK1 (ankyrin 1)
- PVALB (parvalbumin)
- EPS8 (EGFR pathway substrate 8, signaling adaptor)
- CDHR1 (cadherin related family member 1)
- CYP2A6 (cytochrome P450 family 2 subfamily A member 6)
- PMP22 (peripheral myelin protein 22)
- ASCL1 (achaete-scute family bHLH transcription factor 1)
- CPA2 (carboxypeptidase A2)
- CTSZ (cathepsin Z)
- IL17RC (interleukin 17 receptor C)
- NPRL3 (NPR3 like, GATOR1 complex subunit)
- CEP97 (centrosomal protein 97)
- PLPP1 (phospholipid phosphatase 1)
- NPBWR2 (neuropeptides B and W receptor 2)

Down-regulated or lower (86):
- RNASEH2A (ribonuclease H2 subunit A)
- ADGRE5 (adhesion G protein-coupled receptor E5)
- GZMB (granzyme B)
- GNAT1 (G protein subunit alpha transducin 1)
- CYP3A43 (cytochrome P450 family 3 subfamily A member 43)
- CUL4A (cullin 4A)
- SLC30A3 (solute carrier family 30 member 3)
- DAO (D-amino acid oxidase)
- COL11A2 (collagen type XI alpha 2 chain)
- ATP2C1 (ATPase secretory pathway Ca2+ transporting 1)
- KIF2A (kinesin family member 2A)
- ZNF821 (zinc finger protein 821)
- KIF5C (kinesin family member 5C)
- KLF1 (KLF transcription factor 1)
- ERC2 (ELKS/RAB6-interacting/CAST family member 2)
- AMPD1 (adenosine monophosphate deaminase 1)
- PPP1R14B (protein phosphatase 1 regulatory inhibitor subunit 14B)
- ADM (adrenomedullin)
- PLP1 (proteolipid protein 1)
- PON1 (paraoxonase 1)
- ARG2 (arginase 2)
- BICD2 (BICD cargo adaptor 2)
- PLSCR2 (phospholipid scramblase 2)
- PPP1R13L (protein phosphatase 1 regulatory subunit 13 like)
- SQLE (squalene epoxidase)
- NQO2 (N-ribosyldihydronicotinamide:quinone dehydrogenase 2)
- FPGS (folylpolyglutamate synthase)
- SERPINB13 (serpin family B member 13)
- RAB11FIP2 (RAB11 family interacting protein 2)
- SPEN (spen family transcriptional repressor)
- PPP1R17 (protein phosphatase 1 regulatory subunit 17)
- CAD (carbamoyl-phosphate synthetase 2, aspartate transcarbamylase, and dihydroorotase)
- CACNB1 (calcium voltage-gated channel auxiliary subunit beta 1)
- PEA15 (proliferation and apoptosis adaptor protein 15)
- GDI2 (GDP dissociation inhibitor 2)
- NFKBIE (NFKB inhibitor epsilon)
- PBX1 (PBX homeobox 1)
- ST6GAL1 (ST6 beta-galactoside alpha-2,6-sialyltransferase 1)
- LRP10 (LDL receptor related protein 10)
- CEP57 (centrosomal protein 57)
- CASP6 (caspase 6)
- PMEPA1 (prostate transmembrane protein, androgen induced 1)
- AMPD2 (adenosine monophosphate deaminase 2)
- PLXNB1 (plexin B1)
- ATXN7L1 (ataxin 7 like 1)
- MTA2 (metastasis associated 1 family member 2)
- SRC (SRC proto-oncogene, non-receptor tyrosine kinase)
- KNOP1 (lysine rich nucleolar protein 1)
- MAPKAPK2 (MAPK activated protein kinase 2)
- PCM1 (pericentriolar material 1)
- SFI1 (SFI1 centrin binding protein)
- RIMS2 (regulating synaptic membrane exocytosis 2)
- ECEL1 (endothelin converting enzyme like 1)
- ZNF862 (zinc finger protein 862)
- SLC35E2A (solute carrier family 35 member E2A (pseudogene))
- RC3H2 (ring finger and CCCH-type domains 2)
- PPP2R5C (protein phosphatase 2 regulatory subunit B'gamma)
- LILRA2 (leukocyte immunoglobulin like receptor A2)
- SPINK2 (serine peptidase inhibitor Kazal type 2)
- HSPH1 (heat shock protein family H (Hsp110) member 1)
- DPY19L2P2 (DPY19L2 pseudogene 2)
- CA14 (carbonic anhydrase 14)
- CD59 (CD59 molecule (CD59 blood group))
- CDK10 (cyclin dependent kinase 10)
- PAIP1 (poly(A) binding protein interacting protein 1)
- IL6ST (interleukin 6 cytokine family signal transducer)
- IPO13 (importin 13)
- DNAH9 (dynein axonemal heavy chain 9)
- NSUN5P1 (NSUN5 pseudogene 1)
- RAD9A (RAD9 checkpoint clamp component A)
- SLC38A6 (solute carrier family 38 member 6)
- EPB41L2 (erythrocyte membrane protein band 4.1 like 2)
- CNOT8 (CCR4-NOT transcription complex subunit 8)
- PTPRK (protein tyrosine phosphatase receptor type K)
- CEP164 (centrosomal protein 164)
- NIT1 (nitrilase 1)
- PLS3 (plastin 3)
- PPP2R5B (protein phosphatase 2 regulatory subunit B'beta)
- CISD1 (CDGSH iron sulfur domain 1)
- PLVAP (plasmalemma vesicle associated protein)
- SLC22A5 (solute carrier family 22 member 5)
- CNOT6 (CCR4-NOT transcription complex subunit 6)
- PLSCR4 (phospholipid scramblase 4)
- ITGB2 (integrin subunit beta 2)
- CD58 (CD58 molecule)
- PRX (periaxin)
